# IL2RB

Organism: Homo sapiens
Source: Enrichr library LINCS L1000 CRISPR KO Consensus Sigs
Set type: genes differentially expressed after knockdown, knockout, mutation or overexpression of the named gene
Resource: https://maayanlab.cloud/sigcom-lincs/#/Download

Up-regulated or higher (244):
ISL1, MICAL2, SSBP2, OLFM4, DLK1, CSAD, TMX4, TNIK, LSM5, RRM1, SAR1A, MCOLN1, NTRK2, RUFY3, HNRNPH3, COL10A1, SETMAR, CAMP, ZFHX4, ZBTB20, CTSG, PLA2G7, COMP, CCL19, PIP,
NUDT11, CASP2, PCYOX1L, LRRN3, CYFIP2, PKIA, TPSAB1, F5, SETD6, DEFA4, PAX5, NUSAP1, AEBP1, HMGB2, ZFP36L1, COPG1, USP48, ANP32E, DNAJB14, PRKDC, LRRC15, UBA1, ZNF160, C5AR1, GOLPH3L,
CSF2RB, ZNF721, MAF, IL2RG, PIAS3, HAUS2, GOLM1, SIRT3, G0S2, TPD52, TAGLN, SCGB2A2, YTHDF3, STT3A, AZU1, CLU, POLR1B, RACGAP1, MMP9, TXNIP, THBS4, CBX5, CDC20, MT1X, PIK3R1,
POLE3, PCP4, SCAF4, CD19, TARDBP, NFATC3, BMP2K, STXBP2, PKP1, JCHAIN, HNRNPL, COCH, FSTL1, TCL1A, NTS, TCN1, CLC, TECR, HOXC6, NEIL1, AGO3, DEGS1, NDUFA5, CD83, DMXL2,
EIF5A, WDR7, WNT5B, GAPDH, CNN3, NOTCH2NLA, GREM1, SCG5, ZNF611, PLA2G4A, FGR, DBF4, MKNK2, GRIA2, POMZP3, MARCKSL1, PRPF4, GAL, EPB41L4B, EPHX2, TCF7, CYTH1, CST7, ACSL1, TNC,
TSPYL5, SEC31A, CHI3L1, CYTL1, FST, PRR11, G3BP1, PSD3, CCNI, HMG20B, RBM26, DGKD, GPX4, GNAS, HSPG2, BCOR, CYP51A1, MFAP2, COLEC12, TMSB15A, CDKN2C, AR, CD79A, ARHGEF40, SUCO,
CYP1B1, DIP2A, COL16A1, TIMM22, FBXW12, GALC, MXRA8, STAB1, PTP4A2, CDCA4, COL6A3, CTSK, LEF1, IPO13, LYZ, LBR, NUTF2, POU2AF1, NVL, TOB1, NID2, CCNF, KLHL21, SPN, PRG2,
OSBPL8, ABCA2, FIS1, ZNF329, SMC1A, LTF, ATP8B1, NPY, PRKAR2B, PRSS3, CD81, TACC3, SIDT2, DMTF1, MS4A1, MAOA, MYBL1, MAP3K5, ALDH2, BGN, CKS2, DCLK1, CYBB, FTH1, NKX3-1,
TMEM131L, AGTR1, EFNB2, PCDH9, GOLGA8A, BASP1, TPSB2, TMEM63A, HMGB1, IRS2, PRDX2, IKBKE, FBN2, SDCBP, PDE10A, IKZF1, TAOK1, ATP8A1, PPP3CA, PDGFC, ENAH, PRKAR1A, JMJD6, MAP7, BANK1,
CKB, PRKACB, TGFB1, RNASE2, LY75, SPOCK1, RTN3, GPRASP1, AMPD3, SH3BGRL, PDIA3, CD40, GBE1, PDGFRL, HAUS3, RAD21, LOXL1, CD320, ATP2A3

Down-regulated or lower (249):
ABCG2, ABHD4, ABLIM1, ACKR3, ADAM10, ADAM28, ADAMTS1, ADIRF, AGPS, AGT, AKR1C1, AKR1C2, AKR1C3, ALDH3B1, AMDHD2, ANXA2, ANXA9, ARHGEF3, ASRGL1, ASXL2, ATF3, ATG5, ATP6V1C1, B3GNT2, B9D1,
BAMBI, BAX, BCAT1, BCL6, BFAR, C3, CALCOCO2, CAP2, CARD10, CARHSP1, CARMIL1, CASP1, CASP10, CCR2, CD200, CD93, CDKN1A, CEMIP, CES1, CFB, CFI, CITED2, CLDN10, CLIC5, COG7,
CPM, CRK, CSF2RA, CTSH, CX3CL1, CX3CR1, CYP2J2, CYP4B1, DAAM1, DCPH1, DDX3Y, DEFB1, DHRS2, DHRS3, DHRS9, DMAC2L, DRAM1, EDN3, EIF1AY, ELF3, ELP5, EMP2, EMX2, ENPP2, EPAS1,
EPS8, ERBB4, ETHE1, EXOC5, F2RL1, FERMT1, FLI1, FOSB, FRMD4B, FZD6, GAB2, GDE1, GNA13, GNAI1, GPC3, GPRC5A, GPRC5B, GPX2, GSTP1, HBB, HIP1, HIPK3, HPCAL1, HPGD, HSPA6,
HSPB1, HSPB8, ID4, IDH2, IFI16, IFI44, IFI44L, IFIT1, IFIT3, IL10RB, INAVA, ISG20, ITM2C, JPT2, KCNJ15, KDM5D, KHDRBS3, KLF6, KLK10, KLK5, KLK6, KLK7, KLK8, KRT18, KRT7,
LAMP3, LEPROT, LGALS2, LMO2, LY96, LYPD1, MAST4, MDFIC, MET, MID1, MRPS28, MS4A4A, MS4A6A, MSLN, MUC16, MVP, MX1, MX2, MYO5C, MYOF, MYRF, NKG7, NPR1, NQO1, ODAM,
OSMR, P2RY14, PAK1, PDHX, PDLIM1, PDXK, PDZK1, PECR, PIGF, PLA2G2A, PLAC8, PLK1, PLLP, PLS1, PLSCR1, PMAIP1, PODXL, POLD4, PPP1R15A, PPP4C, PRKCQ, PRNP, PROM1, PTGIS, RAB11FIP1,
RAD23A, RANBP9, RBMS1, RBPMS, RMND1, RNASET2, RPP14, RPS4Y1, RPS6KA3, RSAD2, RTP4, S100A8, S100A9, SASH1, SCGB1A1, SCGB2A1, SCNN1A, SCYL2, SEL1L3, SEMA3B, SERPINA5, SHTN1, SINHCAF, SLC25A24, SLC38A1,
SLC47A1, SLC7A11, SLC9D1, SLPI, SMYD2, SNRPB, SOX4, SPATS2L, SPON1, STX3, SULT1A1, SULT1A2, TACSTD2, TANK, TCTA, TDRD7, TFPI, TFRC, TGFBR2, TGM2, TICAM1, TIGAR, TLR4, TMEM135, TMEM176A,
TMEM176B, TMEM230, TMOD3, TNFRSF10B, TNFSF10, TNNT1, TNS3, TP53I3, TRAF3IP2, TRIM22, TSPAN1, UBE2L6, UPK1B, USP9Y, UVRAG, VAMP8, VRK3, WFDC2, YES1, YIPF5, YWHAH, ZDHHC6, ZNF706, ZYX
